E2 6 hrs GSE38252 mcf7:348
Homo sapiens, Enrichr library MCF7 Perturbations from GEO

Study: GSE38252
Set type: genes differentially expressed in MCF7 cells after a perturbation
Resource: http://www.ncbi.nlm.nih.gov/geo/

Up-regulated or higher (334):
A4GALT ABAT ABCE1 ADCY3 AEN AHSA1 AIMP2 AKAP1 AMD1 ANKRD33 ARRDC4 ASB13 ATP6V0A2 B4GALT1 BOP1 BRIX1 BUD23 BYSL C1QBP CA12 CA2 CALM1 CCDC86 CCDC88C CCND1
CCT2 CCT6A CDCA7 CDT1 CEBPZ CELSR2 CHCHD4 CHD9 CHSY1 CITED4 CLPTM1L CMSS1 COLGALT1 CSK CTPS1 CTSD CUEDC1 CXCL12 CXXC5 CYP26B1 DCAF13 DCAF13P3 DCTPP1 DDIAS DDX10
DDX18 DDX21 DEPTOR DHCR7 DHRS2 DHX33 DIMT1 DKC1 DKFZP564C152 DNAJA3 DNAJC2 DNTTIP2 DOK7 DPYSL4 DSCC1 DUS2 DYNLT3 E2F6 EBNA1BP2 EEIG1 EGR3 EIF3B EIF3J EIF4A1 EIF5B
ELAPOR1 ELOVL2 ELP2 ERRFI1 ETF1 EXOSC2 EXOSC4 F12 FAAP100 FABP5 FAM216A FAM86DP FAM86HP FJX1 FKBP4 FOS FOXC1 GADD45B GALNT4 GALNT7 GATAD2A GEMIN4 GINS3 GLA GNL3L
GOLT1B GPATCH4 GRPEL1 GRWD1 GTF3A GTPBP4 H19 HAUS7 HEY2 HLA-DRB5 HNRNPAB HSPA8 HSPB8 IFNA2 IGFBP4 IL17RB IMP4 ISG20L2 JARID2 KANSL2 KBTBD8 KCNF1 KICS2 KIFC1 KLF4
LINC01291 LOC93622 LOXL4 LRIG1 LRPPRC LTV1 LYAR MAK16 MAMLD1 MAP2K2 MAP3K1 MAP6D1 MAPRE2 MAT2A MCM2 MED13L METTL1 MIR503HG MRFAP1 MRPL15 MRPL16 MRPS2 MSMB MSTO1 MTHFD1L
MYB MYBL1 MYC MYOF NAA10 NAA15 NAA25 NAA50 NABP1 NAT10 NDUFAF2 NDUFAF4 NETO2 NFXL1 NHERF1 NIFK NIP7 NOC3L NOL11 NOL7 NOLC1 NOP16 NOP56 NOP58 NPY1R
NRIP1 NSUN2 NT5C2 NXT1 OLFM1 ORC2 OTUD6B PAK1IP1 PDCD2L PDCD5 PDSS1 PDXP PES1 PIGM PITX1 PLOD2 PMAIP1 PMM2 PNO1 PNP POC1B PODXL POLE3 POLR1C POLR1E
PPAT PPP3R1 PPRC1 PRELID1 PRICKLE4 PRMT3 PRMT5 PRMT6 PRPF4 PRSS23 PSMG1 PTGES PTRH2 PUM3 PUS1 PUS7 RAB11FIP3 RAB31 RAN RAPGEFL1 RASGRP1 RBM24 RCL1 RET RHOBTB3
RNASEH1 RPF2 RPIA RPP40 RPS7 RRP12 RRP15 RRS1 RSL1D1 SAP30 SBDS SEMA3C SEPTIN9 SERPINA3 SETD6 SGK1 SGK3 SHOC2 SHQ1 SIAH2 SINHCAF SLC16A1 SLC16A9 SLC19A2 SLC1A5
SLC22A5 SLC25A15 SLC25A22 SLC25A33 SLC2A1 SLC2A8 SLC39A6 SLC39A8 SLC3A2 SLC52A2 SLC7A1 SLC7A5 SMS SNAPC4 SNAR-A1 SNHG1 SNHG15 SNORA25 SNORA57 SNORA70 SNORD11 SNX24 SRM SRPRB SRSF1
SRSF2 SRSF3 SRSF7 STC2 SUPT16H SURF6 SYNCRIP TAF15 TAF4B TENT5C TFAP2C TFB2M TFF1 TFF3 TFRC TGFA TGIF2 THBS1 TIGD5 TIPARP TIPIN TMA16 TMEM64 TOMM40 TOR3A
TPBG TPD52L1 TPM3P9 TRMT1 TRMT10C TRNT1 TSEN2 TSKU TSPYL5 TTC27 TUBA3D U2AF1 UBA2 UBIAD1 UBQLN4 UCK2 UGCG UTP18 UTP3 UTP4 UTP6 VPS9D1-AS1 WDR12 WDR3 WDR46
WDR75 WWC1 XBP1 YBX3 ZCCHC7 ZMYND19 ZNF485 ZNF696 ZNG1F

Down-regulated or lower (266):
CDC23, SHISA2, IRF9, PREX1, WDSUB1, GATA3, ZNF277, SLIT2, PHACTR2, HPS3, ZNF362, POGLUT3, GKAP1, ABCA1, CLDN3, CYP1B1, SELENBP1, MYO6, PDP1, RSRP1, FUNDC1, PRPSAP1, FBXL18, CD55, NOTCH3,
ATOSA, DDIT4, MEF2D, PBX2, PMP22, RAB9A, KLHL36, CBX6, NBEA, CA5B, PROM2, BCAS1, MXD4, KAT2B, CSRNP1, LOC113230, YPEL3, DUSP1, SQSTM1, VMP1, TNS3, RAB32, SERINC1, ANKRA2, LIMA1,
FEZ2, PANX2, RAB8B, URGCP, LXN, AKIRIN2, KIAA0513, LITAF, IPCEF1, KLHDC2, GRAMD1A, NUAK1, RNF144B, TMEM9, PIK3C2B, ZBTB42, MSX2, MXD3, RAB2B, IFITM3, CGN, SLC35A1, ZBTB22, SACK1B, TRIB3,
SASH1, MARF1, SNX3, ID2, MAL2, SCARB2, HILPDA, KLHL24, STK3, ERBB3, ARL2BP, NBDY, SUN2, ABHD8, CEP15, FBXL3, SPIRE2, ABTB1, ACAA2, SPTSSB, LMBRD1, TP53INP1, TAOK3, CCDC120, RXRA,
HBP1, OPTN, NUDT7, CLN3, SNORA12, PTPRK, RHOC, CRIP2, CITED2, ADM, BASP1, ACKR3, S100A16, PJA2, MYO1B, IRF2BPL, DRAM1, IGSF3, TLE1, EPS8, CDC50A, DCP2, HELZ2, BTG1, H2AC6,
ARHGAP12, RPRM, VPS37C, NELL2, NUDT14, MARCKS, PLEKHF2, ARHGAP33, TMEM60, FOXO4, GRHL3, CCNG2, APOD, TMEM150C, SLC12A2, YPEL2, SERPINB1, FAM107B, ALCAM, GABARAPL2, RAB5B, GAGE12C, ID3, GAGE5, QPRT,
ACAD11, LYPD3, TUFT1, TNFRSF11B, FGD3, AMOTL2, STAT2, EFNA1, ZNF467, ANK3, MYLIP, MPZL2, LOC644936, CARMIL1, COMMD3, PTGER4, PAWR, TEAD3, WASL, H2AC25, CHMP4C, UPK2, CFAP206, IL1R1, ARID5B,
ZDHHC7, RIPOR1, AKTIP, SALL4, DKK1, PRR15L, CRABP2, STXBP5, CDK6, CAB39, BIK, RGL2, BMPR2, TTK, BRI3, GRAMD2B, SH3BP4, SGSM2, KYNU, EFHD1, KIDINS220, YPEL5, SLC2A10, ATP2C2, H1-0,
NPEPL1, TACSTD2, SLC44A2, SHISA5, NCOA3, TMEM132A, CIRBP, ZFAND6, CYB5R1, BCAR3, NINJ1, WASHC3, KITLG, TSPAN9, ABCC5, GOLT1A, FNBP1, ITGAV, TGFB3, ACVR1, KATNIP, HERC2P7, COBLL1, CYP2J2, BCL2L1,
STAT1, EPAS1, CCN2, CREBRF, RAB27B, KDM5B, DENND11, ADCY6, GPR137B, H2AJ, ANKRD34B, VAMP5, NHSL3, RAP1GAP, RHBDF1, UPK3BL1, CAPN5, ATP2B1-AS1, NRP1, IFI6, UNC50, SWAP70, RANBP10, CAMK2G, TMPRSS2,
ALDH1A3, CYP1A1, PRSS8, NPNT, PRSS22, CAMK2N1, ANXA3, RASD1, EPB41L5, CRACDL, EFNB2, S1PR3, PMPCB, CCDC83, INPP4B, SLC31A2
